# CPC014 PC3 6H-BRD-A80960055-10.0

Organism: Homo sapiens
Source: Enrichr library LINCS L1000 Chem Pert
Set type: genes differentially expressed after treatment with a drug or compound
Resource: https://clue.io/

Up-regulated or higher (92):
ADAMTS8, ALDH1L1, ANGPT2, APOE, ATP6V0A1, BRD3OS, CALU, CAST, COIL, COPS7B, COPS8, CPSF4, CSK, CTSL, DDX31, DNAJB2, DPYSL4, EPHX2, ERO1A, GOLT1B, GPATCH8, HTR5A, HUNK, HUS1, IBTK,
IER3, IFT81, IGHMBP2, INTS9, ITGA10, ITGB1BP1, ITPK1, ITPR1, IVD, JUN, KCNK5, KCNQ2, KRT4, LHX1, MAPK1IP1L, MARS1, MLEC, MPP3, MPZL1, MRM1, NEMP1, NOX4, NPEPL1, NPRL3, NR4A2,
NUDT2, NUSAP1, OLFML2B, OPRM1, PCNA, PHKA1, PKLR, PLPBP, PLXNB2, PPIA, PPP1CA, PRDM2, PRDM4, PRDX3, PRR16, PTK2B, PTMA, PTPRB, REEP4, RELB, RPA1, RRP1B, SEC22B, SEC23A, SLC26A1,
SMYD3, SOS2, SYNRG, TAPBPL, TBC1D1, TCP11L1, TCTN1, TFCP2, TM4SF1, TM9SF1, TMT1A, TSKU, USP15, WNT7A, WSB2, YME1L1, YRDC

Down-regulated or lower (49):
- ABHD4 (abhydrolase domain containing 4, N-acyl phospholipase B)
- AGPAT1 (1-acylglycerol-3-phosphate O-acyltransferase 1)
- AKR1C1 (aldo-keto reductase family 1 member C1)
- AKT3 (AKT serine/threonine kinase 3)
- ANXA11 (annexin A11)
- APOC4 (apolipoprotein C4)
- ARPP19 (cAMP regulated phosphoprotein 19)
- ASGR2 (asialoglycoprotein receptor 2)
- ATP13A3 (ATPase 13A3)
- ATP6V0A2 (ATPase H+ transporting V0 subunit a2)
- ATXN7L1 (ataxin 7 like 1)
- B3GALT2 (beta-1,3-galactosyltransferase 2)
- BABAM2 (BRISC and BRCA1 A complex member 2)
- BAHD1 (bromo adjacent homology domain containing 1)
- BBS4 (Bardet-Biedl syndrome 4)
- CAT (catalase)
- CCDC33 (coiled-coil domain containing 33)
- CCL19 (C-C motif chemokine ligand 19)
- CD33 (CD33 molecule)
- CD86 (CD86 molecule)
- CDKL5 (cyclin dependent kinase like 5)
- CENPM (centromere protein M)
- CENPS (centromere protein S)
- CEP83 (centrosomal protein 83)
- CGREF1 (cell growth regulator with EF-hand domain 1)
- CHKA (choline kinase alpha)
- CIB2 (calcium and integrin binding family member 2)
- CLDN7 (claudin 7)
- CNTNAP1 (contactin associated protein 1)
- CPNE6 (copine 6)
- CRB1 (crumbs cell polarity complex component 1)
- DAXX (death domain associated protein)
- DEPDC1 (DEP domain containing 1)
- DEPDC5 (DEP domain containing 5, GATOR1 subcomplex subunit)
- DHX29 (DExH-box helicase 29)
- ETHE1 (ETHE1 persulfide dioxygenase)
- EVA1B (eva-1 homolog B)
- GDI2 (GDP dissociation inhibitor 2)
- GPRC5B (G protein-coupled receptor class C group 5 member B)
- GRK3 (G protein-coupled receptor kinase 3)
- HSD17B12 (hydroxysteroid 17-beta dehydrogenase 12)
- KAT6A (lysine acetyltransferase 6A)
- LBR (lamin B receptor)
- NTRK2 (neurotrophic receptor tyrosine kinase 2)
- PPP1R17 (protein phosphatase 1 regulatory subunit 17)
- SLC25A16 (solute carrier family 25 member 16)
- SLC35F6 (solute carrier family 35 member F6)
- SMIM8 (small integral membrane protein 8)
- TFDP1 (transcription factor Dp-1)
